# EEF2K

Organism: Homo sapiens
Source: Harmonizome dataset LINCS L1000 CMAP CRISPR Knockout Consensus Signatures
Set type: gene perturbation
Association: gene-gene associations by differential expression of gene A following perturbation of gene B
Measurement: gene expression by L1000 assay

eukaryotic elongation factor 2 kinase. This gene encodes a highly conserved protein kinase in the calmodulin-mediated signaling pathway that links activation of cell surface receptors to cell division. This kinase is involved in the regulation of protein synthesis. It phosphorylates eukaryotic elongation factor 2 (EEF2) and thus inhibits the EEF2 function. The activity of this kinase is increased in many cancers and may be a valid target for anti-cancer treatment. [provided by RefSeq, Jul 2008] (NCBI Entrez Gene Database, 29904)

Increased expression (250):
PLS1 PBX1 IKBKE GPX2 AKR1C3 NELL2 PCNA AKR1B10 SMC1A KIF14 XIC FGFR3 BAG2 OLFM4 POLE2 NCK1 AGR2 ADAM28 MEIS2 SORD S100A12 TPD52 DCPH1 PLBD1 ENC1
SLC25A13 TCN1 EML4 TERF1 ID1 NQO1 PHACTR2 S100P KYNU LCN2 PPA1 POLG2 NTS SUB1 ADH5 CLC LAPTM4B HACD3 SUCLA2 ABCC3 CASP10 PIGB SHTN1 PLOD2 SLC16A1
CEACAM6 DEFA4 ZBTB35 CCNA2 ALDH3A2 PURA CP NHERF1 TFDP1 EPCAM NANOG DENND1B MCCC2 SPTSSA AKR1C1 GCLM TRAM1 MPO ASPM HLTF CCNB1 RHOB DBF4 IPO5 AMIGO2
DNA2 CD48 ANP32E SGPP1 ME2 ASF1A LTF GNA13 DSTN PER3 HACD1 BCAS3 RAB20 MSH2 AK4 MMD CDA PPAT PAICS FAM3C NPR3 HK2 GNAQ DAPK1 SATB2
DUOX2 E2F5 AKR1C2 ECHDC1 SCD SMYD2 HMGN3 TNIK IRF4 PAK1 TMX1 CHEK1 BORA CXCL5 TVP23B JCHAIN MRPL36 SALL1 BMPR1A DLGAP5 RMND1 FBXO5 MAT2B SEC23A ENPP2
SLPI RBPMS TRMT11 GCLC PAWR RABEP1 METAP1 PPP2R5E MYH11 MARCKS FRAT2 PSRC1 GTF2I SNX5 UBA5 ABCC4 KPNA3 GALNT12 PIR CPVL BCLAF1 IMPA1 NR2F1 ARPC5 ECT2
CKAP2 NNT CNTNAP2 MANEA LGR4 MAD2L1 KIF18B TMC5 ZDHHC17 VWA8 ELANE PPP3CB CDK1 RPA3 GET1 NUDT21 ARHGAP5 PTCH1 GCK TTK RFC3 SPDL1 RAB21 EXOC5 FAM120A
RBM47 SLC30A5 ITK NUCKS1 GTSE1 MCOLN1 ANXA4 S100A9 MAGEA3 LRP8 PIAS1 REC8 PHIP PAQR3 SLC5A6 TMEM165 PLK1 TNFAIP2 INPP4A SLC39A6 UPK1B TUBGCP4 MATR3 DDIT3 DCUN1D4
LMBRD1 DNAJC15 ANKRD46 TIMM9 GINS1 NUP210 CCDC47 NFE2L2 AGL HDDC2 CALD1 RPS6KA5 COMMD10 KIF11 CRNKL1 LY75 SLC27A2 YEATS4 ZNF518A PEX3 IL2RB TOB1 DUT NAMPT SMC2
TMEM106B TNFSF13B LUC7L3 LGALS2 TLK1 PSMC6 DMTF1 PARPBP ALOX5 RSBN1 DLX5 SPC25 EIF1AX HNRNPA3 NPC1 FBXW2 CD86 NFE2L3 PIK3R1 ABCC10 EFEMP1 COL4A5 LGALS13 SRSF1 MCM10

Decreased expression (248):
RPS4Y1 NUPR1 MT1E EIF1AY MX1 ARHGAP29 KDM5D AZGP1 IFI27 RGCC DUSP6 CD93 CCN2 CRYAB ISG15 TCTA IFI6 KRT14 NNMT GPX1 APOD IFITM3 EGFL6 LAMP3 CYP4B1
MMP1 VWF PTPRE EGR1 HOPX ADAMTS1 MGLL ATF3 MT1G CDKN2A TNNC1 RFTN1 ISG20 DDX3Y SERPINB2 CDH5 RNASE1 BTG1 PSMB8 MT1HL1 CD99 TNNT1 GNG11 IFIT1 HMOX1
PRUNE2 NT5E ERG MT1X ADIRF PHLDA1 LAT2 SLC43A3 MEG3 ACSL1 ADRB2 ZW10 PXDN SRPX COL3A1 PDLIM4 SRPX2 MT1H EMP1 ARHGEF2 OLFML3 PPP1R15A THBS4 NPY ADGRF5
LMO2 HBEGF RXYLT1 TNFAIP6 RCAN1 HLA-B TPM2 KLK5 DRAM1 TRIM8 RAI14 KHDRBS3 MCAM HSPA1A NRIP3 AQP1 AHNAK2 SPON2 CTSZ CHAC1 CRABP2 ST3GAL5 CAVIN3 ANGPT2 CKM
TSPYL5 S100A4 RABAC1 ICAM2 FADS3 LAPTM5 GSTP1 FOSL1 PLAAT3 H1-0 IRF7 UBE2L6 DYRK3 MAP4K4 MYL6B CYB5R2 DCN PEG10 RGS3 MGP CLDN5 ORMDL2 CRYBG1 SNHG32 OXA1L
ECM1 ITGA5 IFI44L ESM1 ARHGDIB XPNPEP1 TAF10 IFI44 IFI16 TNFRSF10B MT2A SPARC DDAH2 PDGFRL NPC2 SEMA5A CXCL14 MEOX2 STAG3 MYL1 AK1 COL1A1 KLHL41 EMX2 HERC5
IER2 GMFG LGALS1 IGFBP6 PLA1A GARS1 ARMCX1 MEN1 IFITM2 SPARCL1 GLRX MFAP2 KLF6 SPINK2 TSPAN14 SERPINB6 COPG1 PPP1R3C LRRC17 EIF5A TP53I3 HLA-F SH3BGRL3 ELK3 EHD3
FYCO1 KCNE4 TMEM176B EEF1A2 MT1F LSM5 FOLR1 TMSB15A FGF9 SH2B3 HOXC6 CD52 INHBA CLIP2 CXCL2 GIMAP6 PRAF2 ADAMTS5 MXRA7 SPRY4 CAND2 CD81 S100A14 GAPDH ARMCX2
SYNE3 CIAPIN1 TMEM131L REEP1 PAPSS2 CD69 PENK CSRP2 APOLD1 HERC6 PROM1 USP18 MYOT RTN2 WLS FOS FN1 GPX7 TRIOBP NDUFAF3 TIMP3 COXFA4L2 NDUFA9 MAFF NELFE
ZBTB16 RAB11FIP5 PLXNA2 ADGRG1 TAP1 STAB1 PPP1R14B KRT15 PSMB9 EFEMP2 OXTR ADGRL4 MELK CYB5A SRGN C19orf53 PRAME FBN2 MLF1 NDUFB7 ACTA1 SFRP1 IFI35

Link: https://ncbi.nlm.nih.gov/gene/29904
